Organism: Homo sapiens
Source: Enrichr library Sciplex Drug Perturbation Signatures 2025
Set type: genes differentially expressed after treatment with a drug or compound
Resource: https://jaspar.elixir.no/

Up-regulated or higher (499):
ABAT, ABCB9, ABHD2, ACACA, ACLY, ACTG1, ADAMTS17, ADAMTS19, ADAR, ADIPOR2, ADNP, AGAP1, AGGF1, AGPAT3, AKAP11, AKAP9, AMZ1, ANKRD28, ANP32B, APP, ARHGAP32, ARHGAP5, ARHGEF10L, ARID2, ARPC2,
ARTN, ASAP1, ASAP2, ASCC3, ATAD2, ATAD2B, ATAD5, ATP11B, ATP2B1, ATP5F1E, ATP6V1G1, ATP6V1H, ATRX, ATXN7, ATXN7L3B, AUTS2, B4GALT1, BASP1, BAZ1A, BCL11B, BCL2, BCOR, BPTF, BRCA2, BRD2,
BRI3BP, BRIP1, BST2, CALCR, CALM1, CALR, CALU, CAMK2D, CAND1, CAPZB, CASP8AP2, CBX5, CCDC137, CCDC170, CCND1, CCNK, CCSER1, CCSER2, CCT4, CCT6A, CDC123, CDC42, CDV3, CELSR2, CENPB,
CENPU, CEP120, CEP83, CEP89, CFAP44, CHD9, CHORDC1, CHRNA5, CLASP2, CLTC, CMBL, CMTM4, CNOT10, COA1, COBLL1, COG4, CREB1, CREBBP, CRKL, CSDE1, CTCF, CUEDC1, CXXC5, CYP1B1, DAD1,
DCBLD2, DDAH1, DDX24, DDX6, DEK, DFFA, DHTKD1, DHX36, DIAPH1, DICER1, DNAJC5, DNMT1, DSPP, DSTYK, DYNC1H1, EEA1, EEF2, EEIG1, EIF2AK1, EIF2AK2, EIF4B, EIF4G2, EIF5, EIF5B, EMC4,
EMP2, EPHA6, EPN2, EPS15, ERBB4, ERC2, ERN1, ESR1, FAM120A, FAM133B, FAM217B, FAR1, FARP1, FBXO34, FMN1, FOCAD, FOXN3, FREM2, FTH1, GAPDH, GAREM1, GATA3, GLCCI1, GLE1, GLMN,
GLRA3, GMPS, GNA12, GNAI2, GNAS, GNGT1, GOLGA4, GPHN, GRB2, GREB1, GSTZ1, GTF2H3, GTF3C2, GTF3C4, H3-3B, HACD3, HCFC1, HDGF, HDLBP, HEATR5A, HEATR6, HECTD1, HELZ, HELZ2, HIF1A,
HINT1, HIVEP1, HLCS, HLTF, HMGB1, HMGN1, HNRNPU, HNRNPUL1, HOOK2, HSDL2, HSP90AA1, HSP90AB1, HSP90B1, HSPB1, HSPD1, IER3, IFI27, IFI6, IFITM3, IGFBP4, ILF3, IMMT, INVS, IREB2, ITPRID2,
IVD, JAK1, JARID2, KAT6B, KAZN, KCTD3, KDELR1, KHSRP, KIF16B, KIF21A, KPNB1, KRT18, LARP1, LCOR, LOC112694756, LRIF1, LRPPRC, LYRM2, LZIC, MACC1, MAN1A2, MAP4, MAPK14, MAPK6, MARK2,
MARVELD3, MAVS, MBTPS1, MCCC2, MCM4, MCM9, MDM2, MED13, METAP2, METTL16, MGA, MGAT4A, MGAT5, MKNK1, MLPH, MPHOSPH8, MRPL57, MRPS18B, MSI2, MTDH, MTMR14, MUC16, MYCBP2, MYO5C, MYO9A,
NALF1, NBAS, NBPF14, NCAM2, NCKAP5, NDUFAF6, NEBL, NEMF, NFATC2IP, NHSL1, NOL11, NONO, NPM1, NR2F2, NRG3, NRIP1, NSD1, NUCKS1, NUDCD1, NUFIP2, NUP153, NVL, OAS3, OSBPL10, OSBPL8,
OTUD4, OVOL2, OXR1, PABPC1, PALB2, PALS1, PANK3, PARN, PARP14, PARP4, PDGFA, PGCKA1, PGR, PHB1, PHF20, PHIP, PIK3R1, PKIB, PKN2, PMEPA1, PMP22, POU2F1, PPP1R12A, PPP4R3A, PRIM2,
PRKAR1B, PRLR, PRPF38B, PRR14L, PRRC2B, PRRC2C, PSMA7, PSMD14, PSMD6, PSMD8, PTK2, PTMA, PTPN11, PTPRA, PTPRG, PTPRK, PTTG1IP, PUS7, QSER1, RAB14, RAB31, RABEP1, RAD21, RAD51C, RALGAPA1,
RAN, RANBP17, RBM10, RBM15, RBM26, RBM33, RBM39, RCC2, RCOR1, RDX, REPS1, RERE, RESF1, RHOA, RHOBTB3, RNF10, RNF130, RNF168, RO60, ROCK2, RPL12, RPL14, RPL18, RPL27, RPL35,
RPL36AL, RPL5, RPL7A, RPL9, RPN1, RPS16, RPS2, RPS27, RPS4X, RPS6, RPS8, RREB1, RSL1D1, RXRA, S100A11, SAMD1, SAP130, SART3, SCD, SDF4, SDK1, SERBP1, SERINC1, SESTD1, SETD2,
SF3B1, SFSWAP, SH3BP5, SLC16A6, SLC24A3, SLC25A1, SLC30A9, SLC38A1, SLC38A2, SLC39A6, SLC6A4, SLC7A1, SLC7A2, SLC9A2, SMAD5, SMARCA4, SMARCC2, SMC5, SMCHD1, SMG6, SMG7, SMIM14, SMIM44, SNRPB, SNRPB2,
SNX5, SPATS2, SPG21, SPOP, SREBF2, SREK1, SRFBP1, SRGAP1, SRRM1, SRRM2, SRSF11, SSBP2, SSH1, SSH2, SSR1, STARD7, STAT1, STIM2, STRN, SUMF1, SYDE2, SYK, SYNE2, SYNJ2BP, SYT10,
TACC1, TANC2, TAOK1, TARS2, TASOR, TBC1D5, TBC1D9B, TBL1XR1, TET2, TFF1, THOC2, THRB, THSD4, TK1, TMBIM6, TMED2, TMEM131, TMEM164, TMEM64, TMPO, TP53, TPD52, TPD52L1, TPR, TPT1,
TRAPPC10, TRIM37, TRIM56, TRIM66, TRIP12, TRIR, TTC3, TTLL10, TTPAL, TUBB, TUG1, TXNIP, UBE2R2, UBE3A, UBL4A, UBXN4, USP15, USP34, USP8, UTRN, VANGL1, VEZF1, VPS13D, VPS41, WAC,
WDHD1, WDPCP, WNK1, WWC3, WWP2, XBP1, XIAP, XRCC5, YME1L1, YWHAB, YY1, ZBTB7A, ZC3H13, ZC3HAV1, ZFAND6, ZFP36L2, ZKSCAN1, ZMYND11, ZNF217, ZNF251, ZNF367, ZNF800, ZNF804B, ZXDC

Down-regulated or lower (497):
ABCA2, ABCC3, ABCC5, ABR, ACTN4, ADARB1, ADCY1, ADCY9, ADGRG6, ADGRV1, AGO3, AGPAT2, AHI1, AKAP10, AKAP13, AKR1A1, ALCAM, ANAPC5, ANGEL1, ANKRD11, ANKRD13C, ANKRD13D, ANKRD17, AOPEP, AP2A1,
APOLD1, APPBP2, ARFGEF1, ARHGAP21, ARHGAP24, ARHGAP26, ARHGAP35, ARID4B, ARID5B, ARIH1, ARL15, ARL8B, ARRB1, ASL, ASPM, ATF6, ATP6V0D1, ATXN1, BAZ2A, BCAS3, BCAS4, BCL9L, BCR, BLVRB, BMPR2,
BRAF, BRWD1, BSG, CACUL1, CAMK1D, CAMK2G, CCNB1, CCNI, CD151, CD81, CDC25C, CDC42SE2, CDIPT, CDK10, CDK13, CDK17, CDK8, CEMIP2, CENPF, CFAP97D1, CFDP1, CHD6, CHTF8, CKAP5, CLDN3,
CLDN4, CLIC4, CLIP1, CLPX, CLTA, CLU, CMSS1, CNKSR3, COL5A1, COMMD10, COX19, COX6A1, COX6C, COX8A, CPEB2, CRADD, CRIM1, CSRP1, CST3, CTBP2, CTNNBIP1, CTNND2, CTSD, CTTN, CUX1,
CYBA, CYRIB, DAAM1, DCAF5, DCAF7, DCDC2, DCTN5, DDX46, DENR, DHCR7, DHX15, DIAPH3, DOCK1, DOCK9, DTNA, DUSP16, ECHDC2, ECT2, EEF1A2, ELOF1, ELOVL1, EMSY, ENO1, ENSA, EPCAM,
ERMP1, ETFA, EZR, FAF1, FAM13B, FAM234A, FANK1, FBXO21, FBXO42, FBXW8, FER, FLNA, FLOT1, FLOT2, FN1, FOXP1, FRYL, FTL, FXYD3, FZR1, GALNT10, GFRA1, GIPC1, GLG1, GNAQ,
GNB1, GOLPH3L, GPATCH8, GPR137C, GPRC5A, GRHL2, GRID1, GSK3B, GSN, GSTO2, GTF2I, H4C3, HAGH, HAT1, HECTD4, HM13, HOMER2, HS6ST3, IDH2, IDI1, IGF1R, INPP4B, IPO9, IQGAP1, ITGB1,
ITGB4, ITPKC, KANSL1, KDM2A, KDM2B, KDM5B, KDM6A, KHDC4, KIF14, KIF1B, KIF23, KNL1, LDLR, LDLRAD4, LGALS3BP, LITAF, LLGL2, LMAN2, LMNA, LMNB2, LONP2, LRMDA, LRP10, LRP1B, LSM14A,
LSR, LURAP1L, LUZP1, LYPD3, MACO1, MACROD1, MACROD2, MALRD1, MARCHF6, MAST4, MBOAT7, MECOM, MED13L, MED15, MED27, MEIS2, MFSD11, MGRN1, MINK1, MKI67, MKLN1, MMP24OS, MMS19, MORF4L1, MPP3,
MROH1, MRPL13, MTCH1, MTCL2, MXD1, MYADM, MYH9, MYO1B, MYO1E, MZT2A, N4BP2L2, NAP1L1, NBEA, NBPF12, NCOA1, NCOA3, NCOA6, NECTIN2, NFIB, NMD3, NOP58, NPAS3, NPNT, NR6A1, NRCAM,
NRF1, NSD2, NUMA1, NUP210, OGDH, P4HB, PACS1, PACS2, PAFAH1B1, PARD3, PAWR, PBX3, PCCA, PCED1B, PCLO, PCMT1, PCNT, PCSK2, PDE7A, PEAK1, PHACTR2, PHLPP2, PHYKPL, PI4KA, PIAS1,
PIP5K1A, PITPNC1, PKP4, PLCB1, PLEC, PLEKHA5, PLEKHA6, PLXDC2, PLXND1, PPCDC, PPDPF, PPFIA1, PPIB, PPM1D, PPM1G, PPP1R13B, PPP3CB, PREX1, PRKAG2, PRKCE, PRKCSH, PRKRIP1, PRR11, PSEN1, PSMD1,
PSMD12, PSPH, PTEN, PTGES3, PTMS, PTPRF, PUM1, PXDN, RAB1A, RAB6A, RABGAP1, RACK1, RANBP10, RAPGEF1, RASA2, RBM14-RBM4, RBM6, RFWD3, RGS6, RHBDD2, RHEB, RILPL1, RMND5B, RNF149, RNF169,
RNF216, ROCK1, RPL10A, RPL15, RPL19, RPL27A, RPL28, RPL30, RPL37, RPL37A, RPLP1, RPN2, RPRD1A, RPS11, RPS14, RPS17, RPS18, RPS21, RPS24, RPS29, RPS3, RPS6KB1, RPS7, RTN3, RTN4RL1,
RUBCN, RUNX1, SBF2, SCAMP2, SCMH1, SCUBE2, SEC11A, SEC24A, SEL1L, SEPTIN9, SERINC5, SERPINA3, SETX, SFI1, SFXN2, SHISA9, SIPA1L1, SKA2, SKP1, SLC25A16, SLC25A2, SLC35E1, SLC38A10, SLC3A2, SLC8B1,
SLCO3A1, SLMAP, SMAD3, SMURF1, SMURF2, SMYD3, SNRNP200, SNX1, SPAG9, SPG11, SPG7, SPINT2, SPIRE1, SPTBN1, SREBF1, SRGAP2, SRSF4, SSR4, ST3GAL3, STARD10, SUCLG2, SUGP2, SULF2, SURF1, SVIL,
SYTL2, TAC4, TAF2, TAF3, TAPBP, TAX1BP1, TBC1D9, TBL1X, TCF12, TENM3, TENT2, TET3, TFB1M, TGFB2, TIAM1, TIMP1, TIMP3, TLE1, TLK2, TM9SF3, TM9SF4, TMCC1, TMEM132A, TMEM150C, TMEM161B,
TMEM245, TMEM260, TMEM41A, TMEM59, TMPRSS4, TNFRSF12A, TNK2, TNKS, TNRC18, TNRC6B, TOP6BL, TOPBP1, TPCN1, TPM1, TPM4, TPST1, TPX2, TRA2A, TRIM33, TRMT61B, TRPS1, TSC22D1, TTC39B, TUBB4B, TUBD1,
TUFM, TVP23B, TWSG1, UACA, UBA6, UBAP1, UBAP2, UBC, UBE2B, UBE2D3, UBE2E2, UBE2H, UBN2, UBR2, UBR3, UBR5, UQCR11, UQCRC1, USP14, VMP1, VPS28, VPS53, VPS72, VTA1, VTI1A,
WASL, WBP1L, WDFY3, WEE1, WWOX, WWP1, WWTR1, XPO4, YAP1, YLPM1, YWHAQ, YWHAZ, ZC3H3, ZDHHC20, ZDHHC9, ZHX2, ZMYM2, ZMYM5, ZNF148, ZNF644, ZNF91, ZSWIM5

Gene set: MCF7 ZILEUTON 1ΜM 24H
